# Omeprazole (sodium)_COLO 205

Organism: Homo sapiens
Source: Harmonizome dataset Tahoe Therapeutics Tahoe 100M Perturbation Atlas
Set type: drug perturbation
Association: gene-drug perturbation associations by differential expression of gene following drug perturbation
Measurement: gene expression by RNA-seq

Omeprazole (sodium) perturbation in COLO 205 cell line (Tahoe Therapeutics)

Increased expression (100):
B4GALT5, RNF43, NRIP1, SPRED1, RNF149, SNTB1, IFNGR1, LRCH1, SCD, UBR2, PTBP3, ARGLU1, IL20RA, CPEB4, MBNL2, TXNIP, RASSF6, ABHD2, UTY, ZNF148, SCNN1A, HIF1A, PTEN, GOLGA4, P4HA1,
MAN1A1, ARRDC3, ZDHHC20, FHIP1A, PDK3, KLF3, PHC3, WDR26, MAP3K1, STEAP2, ITCH, SREBF2, ENOX1, ABCG1, PCK1, SBF2, PRPF8, TENT2, HGD, ELF3, KCTD3, TJP2, TMEM62, NCKAP1, SP3,
PIK3C2A, CCDC14, KMT2E, TM9SF2, EHF, YEATS2, USP3, FRK, AOPEP, PDZD8, SPRED2, RHOBTB3, ARHGAP32, MBOAT2, OGA, CREB3L2, TOP2A, GSK3B, CLTC, SLK, GIGYF2, BHLHE40, PSMF1, LRRC1, TRPC4AP,
GPCPD1, ARHGEF12, GPBP1L1, RC3H2, MLPH, PJA2, RAPGEF1, STK39, DENND4C, SCAF11, PEX13, RCOR3, RBM33, ZMYM2, GBE1, SGK1, RNF145, HOMER2, MAP3K20, MKI67, VAPA, ARHGAP12, YAP1, UBE3A, NCOA6

Decreased expression (100):
TPT1, LMO7, B2M, RNF213, EPSTI1, STAT1, ANXA2, PARP14, PTMA, LCN2, EZR, EGR1, SP100, RIGI, GAPDH, SQSTM1, IFI6, MX2, MX1, HLA-B, PERP, RAB7A, GCLC, C6orf132, INTS6,
GMDS, LYZ, XAF1, IRF1, IFIT3, AREG, TJP1, PLSCR1, RSAD2, RABGAP1L, JUN, LOC102724023, TMSB10, DNAJC15, EIF2AK2, HSPA5, EXT1, ACTG1, STS, RRBP1, RPS6, FOS, RPL35A, IFI27, DDX60,
RPL23, PABPC1, AKAP13, PMP22, MCL1, ZSWIM6, EPS8, IRS2, PKM, MAP7, HSP90AA1, IFIT2, VCL, MYO1E, FNDC3B, DDX60L, SLC38A1, FTL, HLA-C, RPL34, BLZF1, TSHZ2, NPSR1, HSP90B1, TM4SF1,
LPP, STAT3, PLA2G2A, ZC3HAV1, S100A10, ENO1, BTBD9, HM13, RPS24, ATP1B1, EIF1, KLF6, RPS8, SPAG9, TM4SF19, NT5C3A, TNFRSF10B, ANKRD10, S100A6, SEC31A, P4HB, BAIAP2L1, RPL19, ARHGAP26, MT2A
